# Flumatinib (mesylate)_RKO

Organism: Homo sapiens
Source: Harmonizome dataset Tahoe Therapeutics Tahoe 100M Perturbation Atlas
Set type: drug perturbation
Association: gene-drug perturbation associations by differential expression of gene following drug perturbation
Measurement: gene expression by RNA-seq

Flumatinib (mesylate) perturbation in RKO cell line (Tahoe Therapeutics)

Increased expression (100):
- HSP90AB1 (heat shock protein 90 alpha family class B member 1)
- ITGB1 (integrin subunit beta 1)
- RPL3 (ribosomal protein L3)
- SET (SET nuclear proto-oncogene)
- MYH9 (myosin heavy chain 9)
- SRRM2 (serine/arginine repetitive matrix 2)
- RPL4 (ribosomal protein L4)
- PGK1 (phosphoglycerate kinase 1)
- FLNB (filamin B)
- HNRNPA1 (heterogeneous nuclear ribonucleoprotein A1)
- GBE1 (1,4-alpha-glucan branching enzyme 1)
- NAP1L1 (nucleosome assembly protein 1 like 1)
- PPP1R15A (protein phosphatase 1 regulatory subunit 15A)
- RPS12 (ribosomal protein S12)
- EEF2 (eukaryotic translation elongation factor 2)
- MACF1 (microtubule actin crosslinking factor 1)
- NPM1 (nucleophosmin 1)
- UBA6 (ubiquitin like modifier activating enzyme 6)
- LOC112694756 (uncharaterized LOC112694756)
- LAMB3 (laminin subunit beta 3)
- YWHAZ (tyrosine 3-monooxygenase/tryptophan 5-monooxygenase activation protein zeta)
- STC1 (stanniocalcin 1)
- HIVEP2 (HIVEP zinc finger 2)
- HSPD1 (heat shock protein family D (Hsp60) member 1)
- HSP90AA1 (heat shock protein 90 alpha family class A member 1)
- UBR4 (ubiquitin protein ligase E3 component n-recognin 4)
- DNAJC5 (DnaJ heat shock protein family (Hsp40) member C5)
- LPP (LIM domain containing preferred translocation partner in lipoma)
- ELL2 (elongation factor for RNA polymerase II 2)
- NUP58 (nucleoporin 58)
- HNRNPR (heterogeneous nuclear ribonucleoprotein R)
- FLNA (filamin A)
- PSMD2 (proteasome 26S subunit ubiquitin receptor, non-ATPase 2)
- TPM3 (tropomyosin 3)
- XPO1 (exportin 1)
- ENO1 (enolase 1)
- MMAB (metabolism of cobalamin associated B)
- NCKAP1 (NCK associated protein 1)
- RPSA (ribosomal protein SA)
- RPS2 (ribosomal protein S2)
- CEP250 (centrosomal protein 250)
- EEF1A1 (eukaryotic translation elongation factor 1 alpha 1)
- UBR5 (ubiquitin protein ligase E3 component n-recognin 5)
- UAP1 (UDP-N-acetylglucosamine pyrophosphorylase 1)
- ERO1A (endoplasmic reticulum oxidoreductase 1 alpha)
- ASPH (aspartate beta-hydroxylase)
- ITPR3 (inositol 1,4,5-trisphosphate receptor type 3)
- USP9X (ubiquitin specific peptidase 9 X-linked)
- EIF4B (eukaryotic translation initiation factor 4B)
- HSPA8 (heat shock protein family A (Hsp70) member 8)
- ATP13A3 (ATPase 13A3)
- FAM91A1 (family with sequence similarity 91 member A1)
- MTAP (methylthioadenosine phosphorylase)
- FEZ2 (fasciculation and elongation protein zeta 2)
- PRRC2C (proline rich coiled-coil 2C)
- HNRNPU (heterogeneous nuclear ribonucleoprotein U)
- CAPRIN2 (caprin family member 2)
- HNRNPA2B1 (heterogeneous nuclear ribonucleoprotein A2/B1)
- YEATS2 (YEATS domain containing 2)
- PICALM (phosphatidylinositol binding clathrin assembly protein)
- RPL37A (ribosomal protein L37a)
- EGLN1 (egl-9 family hypoxia inducible factor 1)
- KDM5C (lysine demethylase 5C)
- H1-4 (H1.4 linker histone, cluster member)
- SBF2 (SET binding factor 2)
- PTMA (prothymosin alpha)
- NUDC (nuclear distribution C, dynein complex regulator)
- HMGB2 (high mobility group box 2)
- APP (amyloid beta precursor protein)
- PDIA3 (protein disulfide isomerase family A member 3)
- TTR (transthyretin)
- PTBP2 (polypyrimidine tract binding protein 2)
- ANXA5 (annexin A5)
- ARGLU1 (arginine and glutamate rich 1)
- ADAM17 (ADAM metallopeptidase domain 17)
- SMYD3 (SET and MYND domain containing 3)
- KDM6A (lysine demethylase 6A)
- EIF4A1 (eukaryotic translation initiation factor 4A1)
- RASA2 (RAS p21 protein activator 2)
- HDGF (heparin binding growth factor)
- AGAP1 (ArfGAP with GTPase domain, ankyrin repeat and PH domain 1)
- PBX3 (PBX homeobox 3)
- PRELID2 (PRELI domain containing 2)
- FHIT (fragile histidine triad diadenosine triphosphatase)
- RPS18 (ribosomal protein S18)
- MAP2K1 (mitogen-activated protein kinase kinase 1)
- ACTN1 (actinin alpha 1)
- TRIO (trio Rho guanine nucleotide exchange factor)
- TOMM34 (translocase of outer mitochondrial membrane 34)
- PRPF8 (pre-mRNA processing factor 8)
- SPTAN1 (spectrin alpha, non-erythrocytic 1)
- RPL7 (ribosomal protein L7)
- HNRNPM (heterogeneous nuclear ribonucleoprotein M)
- SMARCA4 (SWI/SNF related BAF chromatin remodeling complex subunit ATPase 4)
- RBM33 (RNA binding motif protein 33)
- BTAF1 (B-TFIID TATA-box binding protein associated factor 1)
- PDIA6 (protein disulfide isomerase family A member 6)
- RBM26 (RNA binding motif protein 26)
- MCL1 (MCL1 apoptosis regulator, BCL2 family member)
- TOP2B (DNA topoisomerase II beta)

Decreased expression (100):
GAPDH, ACTG1, SEMA3A, ABL2, HSPA5, MCTP1, IARS1, EGR1, RPS6, RPL8, HDAC9, HMGA1, FRMD6, RAB7A, RPLP1, NABP1, PABPC1, FTL, RPS21, TXNRD1, POTEF, MT2A, INTS6, EXT1, SPRED2,
JMJD1C, POLR2A, TIMP1, ERBIN, AGO2, FBXO11, RPLP0, ZCCHC7, RPL12, MAP1LC3B, RPL32, RPS19, SMURF2, RPL34, STAU1, PARD3, ZSWIM6, ZFP36L1, S100A9, ASH1L, B2M, ZNF438, ZFAND3, RTN4, TMSB10,
RPS15, RAB1A, RPL36, FUBP3, RPL35A, SGMS2, RPL28, PPP2CB, APLP2, CBL, FUS, RPS16, BLZF1, ASNS, RPLP2, PFN1, MTDH, PRRC2B, VPS13B, JUN, IFI16, HNRNPC, LCORL, BRD2, RCOR1,
DLC1, TPT1, NAV3, RPL35, RUNX1, TMEM263, MSANTD3, DIAPH3, USP3, RSL1D1, SHC1, TSC22D2, SP100, CCDC88A, BRD4, AHI1, KMT2E, GNB1, HLA-A, CRK, CCNI, HS2ST1, NUFIP2, RPS24, RPS23
